Gene list: LJP006 LNCAP 3H-MK-2206-1.11
Species: Homo sapiens
Database: Enrichr library LINCS L1000 Chem Pert
Set type: genes differentially expressed after treatment with a drug or compound
Resource: https://clue.io/

Up-regulated or higher (46):
- BAALC (BAALC binder of MAP3K1 and KLF4)
- BCL6 (BCL6 transcription repressor)
- CDKN1B (cyclin dependent kinase inhibitor 1B)
- CHI3L1 (chitinase 3 like 1)
- CHST15 (carbohydrate sulfotransferase 15)
- CPVL (carboxypeptidase vitellogenic like)
- CSGALNACT1 (chondroitin sulfate N-acetylgalactosaminyltransferase 1)
- DEPP1 (DEPP autophagy regulator 1)
- DHRS2 (dehydrogenase/reductase 2)
- DLK1 (delta like non-canonical Notch ligand 1)
- DPYSL3 (dihydropyrimidinase like 3)
- ERBB3 (erb-b2 receptor tyrosine kinase 3)
- FAM13A (family with sequence similarity 13 member A)
- FOXJ3 (forkhead box J3)
- FST (follistatin)
- GATM (glycine amidinotransferase)
- GRAMD1C (GRAM domain containing 1C)
- GULP1 (GULP PTB domain containing engulfment adaptor 1)
- HBP1 (HMG-box transcription factor 1)
- HMGCS2 (3-hydroxy-3-methylglutaryl-CoA synthase 2)
- KDM3A (lysine demethylase 3A)
- KRT5 (keratin 5)
- KRT6B (keratin 6B)
- LHX2 (LIM homeobox 2)
- MAP7 (microtubule associated protein 7)
- MBNL2 (muscleblind like splicing regulator 2)
- NEK7 (NIMA related kinase 7)
- PAPSS2 (3'-phosphoadenosine 5'-phosphosulfate synthase 2)
- PDGFRA (platelet derived growth factor receptor alpha)
- PERP (p53 apoptosis effector related to PMP22)
- PLPP3 (phospholipid phosphatase 3)
- PLSCR4 (phospholipid scramblase 4)
- PRKACB (protein kinase cAMP-activated catalytic subunit beta)
- REEP1 (receptor accessory protein 1)
- RGS5 (regulator of G protein signaling 5)
- S100A7 (S100 calcium binding protein A7)
- SELENOP (selenoprotein P)
- SEMA3C (semaphorin 3C)
- SEMA6A (semaphorin 6A)
- SERPINE2 (serpin family E member 2)
- SOX9 (SRY-box transcription factor 9)
- SPRY2 (sprouty RTK signaling antagonist 2)
- TFPI (tissue factor pathway inhibitor)
- TMEM255A (transmembrane protein 255A)
- TMEM45A (transmembrane protein 45A)
- WLS (Wnt ligand secretion mediator)

Down-regulated or lower (24):
- CD24 (CD24 molecule)
- ASS1 (argininosuccinate synthase 1)
- EIF5A (eukaryotic translation initiation factor 5A)
- DDIT4 (DNA damage inducible transcript 4)
- CDC25A (cell division cycle 25A)
- DDX17 (DEAD-box helicase 17)
- RRS1 (regulator of ribosome synthesis 1)
- ALDH1A1 (aldehyde dehydrogenase 1 family member A1)
- WFDC2 (WAP four-disulfide core domain 2)
- MYO1B (myosin IB)
- CAPN1 (calpain 1)
- GDF15 (growth differentiation factor 15)
- DKK1 (dickkopf Wnt signaling pathway inhibitor 1)
- MAL (mal, T cell differentiation protein (MAL blood group))
- HSPA8 (heat shock protein family A (Hsp70) member 8)
- MAT2A (methionine adenosyltransferase 2A)
- COL5A1 (collagen type V alpha 1 chain)
- TGFBI (transforming growth factor beta induced)
- SPP1 (secreted phosphoprotein 1)
- TFPI2 (tissue factor pathway inhibitor 2)
- TNC (tenascin C)
- CD69 (CD69 molecule)
- CEACAM6 (CEA cell adhesion molecule 6)
- STAT1 (signal transducer and activator of transcription 1)
